Organism: Homo sapiens
Source: Enrichr library LINCS L1000 Chem Pert
Set type: genes differentially expressed after treatment with a drug or compound
Resource: https://clue.io/

Up-regulated or higher (30):
CLDN7, DPYD, HLTF, ADH5, EP300, CD53, CD81, PAX8, APBA1, APEH, MAGEB2, GATA3, CD93, GULP1, APOE, OXSR1, C6orf62, VPS26C, EPOR, B9D2, CDC14A, GH1, PTK2B, HLF, CLN3,
DCAF11, DSCR4, DLEC1, BBX, VAV3

Down-regulated or lower (15):
ACAA2, ADAM17, AP2S1, COPZ1, CSK, CST8, HNF4A, KCNJ14, NPRL3, PDLIM4, PLIN3, PPP1R7, UBR7, WNT7A, WSB2

Set: CPC013 PC3 24H-BRD-A93015352-10.0
